CPC015 MCF7 6H-donepezil hydrochloride-10.0
Homo sapiens, Enrichr library LINCS L1000 Chem Pert

Set type: genes differentially expressed after treatment with a drug or compound
Resource: https://clue.io/

Up-regulated or higher (6):
- KCNJ12 (potassium inwardly rectifying channel subfamily J member 12)
- IFT81 (intraflagellar transport 81)
- PRPF4 (pre-mRNA splicing tri-snRNP complex factor PRPF4)
- PPP1R14B (protein phosphatase 1 regulatory inhibitor subunit 14B)
- CLEC16A (C-type lectin domain containing 16A)
- ADRA1A (adrenoceptor alpha 1A)

Down-regulated or lower (2):
- APOE (apolipoprotein E)
- CIB2 (calcium and integrin binding family member 2)
